Organism: Homo sapiens
Source: Harmonizome dataset NIBR DRUG-seq U2OS MoA Box Gene Expression Profiles
Set type: drug perturbation
Association: gene-drug perturbation associations by differential expression of gene following drug perturbation
Measurement: gene expression by RNA-seq

Increased expression (7):
RPL31 RPS13 CCDC81 NLRP4 ELOB KLRC3 RPS29

Decreased expression (6):
TMED9, PPP2R1A, P4HB, PCDHGA1, PRKCSH, SMG1

Set: BC-78-NC89_0.1uM
Dose=0.1uM, [(1R,3R)-1-methyl-1-(3-phenylpropyl)piperidin-1-ium-3-yl] 2-hydroxy-2,2-dithiophen-2-ylacetate, Muscarinic M3 Antagonists;Muscarinic M1 Antagonists;Muscarinic M2 Antagonists targeting CHRM3 (Novartis, 11191883)
Link: https://pubchem.ncbi.nlm.nih.gov/compound/11191883
